Organism: Homo sapiens
Source: Enrichr library LINCS L1000 Chem Pert Consensus Sigs
Set type: genes differentially expressed after treatment with a drug or compound
Resource: https://maayanlab.cloud/sigcom-lincs/#/Download

Up-regulated or higher (246):
ABITRAM, ACP1, ACP6, ACTN1, ADD2, ADH5, AIFM1, AK1, AKT3, ALDH1A2, ALDH3A1, ALDH3B1, AMACR, AP1S1, ASAP2, ASRGL1, ATP2B4, ATP2C2, B3GNT2, B4GALT6, BBC3, BBOF1, BCAT1, BCHE, BCL11A,
BPHL, BRD2, BTBD3, CACNB2, CAPNS1, CAPZB, CCNB1IP1, CCNG1, CD200, CDC42EP4, CDH18, CDH2, CENPF, CEP70, CETN2, CFAP20, CHGB, CIAO3, CKS2, CNR1, COPS7A, COX4I1, COX6B1, COX7A2L, CRIP1,
CTNNA2, CUL4B, CXCL1, CXCL2, CXCL3, CXCL5, CXCL8, CYFIP1, CYP4B1, DACH1, DAXX, DCUN1D4, DEFB1, DHRS3, DLD, DLGAP5, DLST, DRC9, DUSP2, EFHC2, EHF, EIF5, ELAVL1, EMX2, ENO2,
ENPP2, ESR1, ESRP1, ETHE1, ETV4, EXOSC4, EYA2, FAM107A, FAR2, FOXJ1, FZD3, GALNT12, GAP43, GMPS, GNAS, GPHN, GPM6A, GPM6B, GPR88, GRIA2, GUK1, GYPC, HIVEP2, HLA-DQA1, HMGA1,
HOXB7, HPGD, HSPA2, HSPD1, IARS2, IDH2, IGBP1, IGFBP2, IL13RA2, INA, IRF6, ITGB3, ITM2C, JUNB, KDM3A, KIF20A, KLF5, KLK10, LAMA3, LAMC2, LAMP3, LCN2, LEFTY1, LGR5, LMO4,
LRRC23, LRRFIP1, LRRN3, LSM2, LY6D, MAP2K5, MAP2K6, MAP7, MCOLN1, MEIS1, MELK, METRN, MEX3D, MLF1, MMP10, MMP12, MNS1, MSLN, MUC16, MUC4, MYO5C, MYT1L, NDRG4, NDUFA1, NEDD9,
NEK2, NFATC3, NME4, OARD1, OGDHL, PBK, PCDH9, PCOLCE2, PCSK1, PENK, PFKL, PGK1, PI3, PKIG, PKM, PLP1, PNRC1, POLR2I, PPM1G, PRKACB, PRKCA, PRKCH, PRMT1, PSMB8, PSMD10,
PSMD3, PTBP3, PTCH1, RAB23, RAD23B, RARRES1, RASGRP1, RCAN1, RGS4, RHCG, RHOB, RNF167, RPL36, RPL39L, RUBCNL, S100A2, S100A7, S100A8, S100A9, SCEL, SCG2, SCYL2, SERPINB6, SI, SINHCAF,
SLC25A14, SLC25A5, SLC39A4, SLC39A8, SLC5A6, SLC6A15, SLPI, SMARCD2, SNAP25, SOSTDC1, SOX17, SPOCK2, SPON1, SPP1, SPRR3, SPRY1, SRC, SRGN, SSX2IP, STMN2, STUB1, SUCLG1, TADA3, TARBP1, TDO2,
TFDP2, TGM2, TMEM231, TMOD1, TMPRSS4, TNFAIP3, TPM4, TPPP3, TPX2, TSC22D1, TUBA1A, TUBB, TUBB3, UBL5, UFC1, UPK1B, UQCRC1, WT1, ZBBX, ZIC1, ZNF165

Down-regulated or lower (248):
ENPP1, ANOS1, TIMP3, DNAJA3, TSPAN8, COL16A1, GBP1, POSTN, SELENOP, TTN, PHC2, HSD17B2, ISYNA1, TIMP1, CD36, TFPI, TTC39A, TNFAIP6, SIRPA, IKZF1, ALOX5, WSB1, FUT1, MYL2, FBLN2,
KRT17, ABCC5, MT2A, ADGRG2, CCND2, MYL1, STC2, STX3, BMP2, THBS2, CRABP1, SYNDIG1, EXOSC10, PDGFC, FN1, CYP27B1, RARRES2, FADS3, CXCL14, IGFBP5, CHST15, PIP, LSM5, LHFPL6, CILP,
MAP3K7CL, THBS4, MT1HL1, CRYAB, VCAN, CHI3L1, SNAI2, CLU, RAP1GAP2, CX3CR1, SULT1C2, RAB29, ARHGEF40, PTGIS, KRT15, MT1M, COL5A2, ZBTB20, CXCL12, ADCY9, STAB1, HIC2, SCGB1D2, EPB41L3, FGG,
RASSF4, GRP, PCSK6, SLC38A1, GSTT1, PLCXD1, SERPINA1, CCN3, RPS4Y1, SCUBE2, TFF3, ARHGEF7, PLAAT4, ALB, KCNJ16, BICC1, PLAAT3, CXCL9, FST, ANK2, PHLDA1, SLC24A3, HTRA1, TAGLN, TUFT1,
RIN2, MT1H, PCDH17, NOTCH2NLA, MYBPC1, CALCA, ACAD8, EEF1A2, CPE, ARG2, MYBL1, MYOT, FABP5, TMED5, SUPV3L1, IFIT3, FRZB, CYP1B1, ABCC4, PGGHG, TLR4, MT1E, CDKN1C, CLEC3B, PDGFD,
MT1G, SLCO3A1, ABHD3, RABEP2, NUP85, CPQ, PPP1R1A, ADAMTS5, EXT1, MSMB, CKM, SIDT2, CITED2, UCP2, ZNF586, KRT14, VAMP1, ACTA1, MRPS30, ZCCHC24, ADAM9, FABP4, HSPB8, PBX3, NXN,
COL3A1, ECHDC3, DHCR24, C2CD2, DCLK1, SLC75A1, MT1X, CRISPLD2, ACADVL, PXDN, SLC20A1, VNN1, DSE, TMT1A, CYP26B1, SLN, TNNI2, HK2, KRT23, MSANTD2, PLXNC1, SMCO4, MMP2, ITGAV, CXCL10,
NINJ2, CXCL13, NTRK2, LRRC15, DPP4, RNF128, ENO3, TGFB1, SAMD4A, ORM1, ARNT2, SCGB2A2, LAP3, MAF, CFH, VASH1, KCTD12, DLK1, SSPN, P3H2, ATP2A3, PPP1R3C, KLHL41, PLEKHM1, SMPX,
COL14A1, LY96, YTHDC2, SOX9, DENND5A, SCPEP1, FGA, GSTM3, NUPR1, IKBKE, MT1F, LY6E, TRIM22, RRAS2, DICER1, ZFPM2, SH3TC1, TYMP, RGS16, TMEM165, EIF1AY, EIF5A, MB, APOB, NPY1R,
CCDC86, LPAR6, TNNI1, AMIGO2, GPX3, PLXND1, MYBPC2, CP, LXN, LGALS3BP, HAT1, RTN2, CFD, INHBB, CRP, ADIRF, NID2, PDGFRL, AZGP1, ARMCX2, SLC39A14, SPINK1, G0S2

Set: Aminocaproic-Acid
